# LJP006 HME1 24H-BMS-387032-10

Organism: Homo sapiens
Source: Enrichr library LINCS L1000 Chem Pert
Set type: genes differentially expressed after treatment with a drug or compound
Resource: https://clue.io/

Up-regulated or higher (118):
ACKR3 ADAMDEC1 ADD3 ALDH1A2 AMFR AOC1 AQP1 ASRGL1 ATF3 BLNK BSCL2 C1orf54 CCL20 CCL8 CD300A CD3E CD4 CD84 CFD CLEC7A CLIC2 CLU COL3A1 CPE CREB1
CTTN CXCL10 DHRS3 DLX2 DMXL2 EGR1 EIF5A ENO2 EPHX1 FABP6 FMO2 FOLR1 FOSB FRY FYB1 GAP43 GPM6A GPNMB GUCY1A1 GUSBP3 H1-2 HBB HRG HSPB8 ID3
IDS IFI6 IFITM1 IGFBP2 IGFBP3 IGFBP5 IGFBP7 IKZF1 IL13RA2 IL2RG ISG15 ISYNA1 ITFG1 KCNJ2 KRT4 KYNU LAMP3 LRRC17 LTBP1 MAB21L2 MEF2C MEIS1 MEIS2 MMP12 MMP9
MYCN NGRN NOTCH3 NTS NUP210 NUPR1 OVGP1 PARM1 PCK1 PDE1A PLVAP PPT1 PTPRD RBKS RBP1 RGS5 RNASET2 RSAD2 SCD5 SCG5 SDC2 SEL1L3 SELENOP SERPINA5 SNX11
SPARCL1 SPINK2 STC1 STMN2 TFPI THY1 TMEM14A TMEM45A TMEM47 TMOD1 TNFSF10 TPGS2 TPP1 TSPAN7 VNN1 VTCN1 XIST ZNF91

Down-regulated or lower (69):
- TIPARP (TCDD inducible poly(ADP-ribose) polymerase)
- RIN2 (Ras and Rab interactor 2)
- CSE1L (chromosome segregation 1 like)
- PTX3 (pentraxin 3)
- HSPA8 (heat shock protein family A (Hsp70) member 8)
- MYOF (myoferlin)
- TLE1 (TLE family member 1, transcriptional corepressor)
- PLCXD1 (phosphatidylinositol specific phospholipase C X domain containing 1)
- TRAPPC3 (trafficking protein particle complex subunit 3)
- TRAM2 (translocation associated membrane protein 2)
- LMNA (lamin A/C)
- MAFF (MAF bZIP transcription factor F)
- DDX52 (DExD-box helicase 52)
- KCTD12 (potassium channel tetramerization domain containing 12)
- DDIT4 (DNA damage inducible transcript 4)
- KRT7 (keratin 7)
- BLCAP (BLCAP apoptosis inducing factor)
- STEAP1 (STEAP family member 1)
- SFN (stratifin)
- KLK5 (kallikrein related peptidase 5)
- RNPS1 (RNA binding protein with serine rich domain 1)
- PUF60 (poly(U) binding splicing factor 60)
- SLC19A2 (solute carrier family 19 member 2)
- INHBB (inhibin subunit beta B)
- IRS2 (insulin receptor substrate 2)
- PCNA (proliferating cell nuclear antigen)
- KHDC4 (KH domain containing 4, pre-mRNA splicing factor)
- WEE1 (WEE1 G2 checkpoint kinase)
- PLK1 (polo like kinase 1)
- PKP1 (plakophilin 1)
- VGLL4 (vestigial like family member 4)
- RPL38 (ribosomal protein L38)
- PSD3 (pleckstrin and Sec7 domain containing 3)
- PACSIN2 (protein kinase C and casein kinase substrate in neurons 2)
- NOP56 (NOP56 ribonucleoprotein)
- METTL3 (methyltransferase 3, N6-adenosine-methyltransferase complex catalytic subunit)
- SOX9 (SRY-box transcription factor 9)
- ZFP36L2 (ZFP36 like 2 zinc finger CCCH-type)
- SEPTIN9 (septin 9)
- PDE4B (phosphodiesterase 4B)
- TGM2 (transglutaminase 2)
- CEBPB (CCAAT enhancer binding protein beta)
- PRKCA (protein kinase C alpha)
- FOSL1 (FOS like 1, AP-1 transcription factor subunit)
- TUBA4A (tubulin alpha 4a)
- KRT14 (keratin 14)
- REXO2 (RNA exonuclease 2)
- MAP4K4 (mitogen-activated protein kinase kinase kinase kinase 4)
- KRT23 (keratin 23)
- CDC42EP4 (CDC42 effector protein 4)
- SPINK1 (serine peptidase inhibitor Kazal type 1)
- TGFBR2 (transforming growth factor beta receptor 2)
- LPL (lipoprotein lipase)
- KRT15 (keratin 15)
- RPS11 (ribosomal protein S11)
- CCNA2 (cyclin A2)
- MKNK2 (MAPK interacting serine/threonine kinase 2)
- C1orf116 (chromosome 1 open reading frame 116)
- TXLNA (taxilin alpha)
- IGFBP4 (insulin like growth factor binding protein 4)
- RPL27A (ribosomal protein L27a)
- FABP7 (fatty acid binding protein 7)
- DNAJB1 (DnaJ heat shock protein family (Hsp40) member B1)
- SIK1 (salt inducible kinase 1)
- VCAN (versican)
- CLTC (clathrin heavy chain)
- TM4SF1 (transmembrane 4 L six family member 1)
- ITGA6 (integrin subunit alpha 6)
- FBL (fibrillarin rRNA 2'-O-methyltransferase)
